Organism: Homo sapiens
Source: Enrichr library LINCS L1000 Chem Pert Consensus Sigs
Set type: genes differentially expressed after treatment with a drug or compound
Resource: https://maayanlab.cloud/sigcom-lincs/#/Download

Up-regulated or higher (246):
ABCF3, ADRA2A, APOE, ARFGEF1, ARPC4, ASAP3, ASPM, ASRGL1, ATMIN, ATP13A1, ATP5F1D, ATP6V0D1, AURKA, AURKAIP1, AURKB, BRD8, BST2, BUB1, CASP2, CCN5, CCNB2, CCNF, CCNL2, CDC20, CDC7,
CDCA8, CEACAM5, CELSR2, CENPE, CENPF, CENPU, CEP55, CFD, CHCHD7, CHD7, CHERP, CHMP4A, CHMP6, CILP, CIRBP, CITED1, CKAP2, CKB, CLEC11A, CLEC3B, CNOT4, COL16A1, COMP, COPG1, COX7A1,
CPS1, CPSF1, CRIP1, CRISPLD2, CXCL2, CYBA, CYC1, DAAM1, DGAT1, DHRS1, DLD, DLGAP5, DNTTIP2, DPYSL3, DUOX2, DXO, E2F8, EEF1A2, EEF1D, ELAC2, ELANE, ELN, EPB41L2, EZH2, FAM111A,
FANCI, FARSA, FASN, FILIP1L, FIS1, FZD2, GAA, GADD45B, GAS1, GCDH, GMPR, GNL2, GOLGA8A, GPAA1, GPRC5B, GPSM2, GREB1, GSTM3, GTSE1, HACD2, HJURP, HMG20B, HMGB2, HMMR, HNRNPL,
HSD17B8, HSF1, IFI27, IFI6, IFIT1, IFT122, IGF1, IGF1R, IGFBP2, IGFBP5, INTS6, IRS2, ISG15, ISLR, JADE1, KDM1A, KIF11, KIF14, KIF15, KIF20A, KIF23, KIF2C, KIFC1, KLK11, KRT18,
KRT7, KRT8, LAMB2, LAMP5, LCN2, LGALS3BP, LIPE, LPL, LRCH4, LRP4, LRRC17, LTBP3, MAMLD1, MAN2C1, METTL17, MGP, MIOS, MSH6, MX1, MX2, MYBL1, NCAPG, NCOA2, NDC80, NDN,
NDUFB7, NEDD9, NEK2, NFATC4, NME3, NOSIP, NPY1R, OARD1, ORC5, OSR2, PAN2, PARP2, PCDH9, PCSK5, PDGFRL, PEMT, PFKFB3, PIMREG, PKN1, PLAAT3, PLEC, PLIN1, PLK1, POLR2A, PPP1R1A,
PPP3CA, PRC1, PRKCSH, PTCH1, PTP4A3, PTTG1, PUF60, RAMP1, RARRES2, RBM6, REC8, REX1BD, RRS1, SCAND1, SCGB1D2, SCGB2A2, SCML1, SCRIB, SELENOP, SERPINA5, SFRP4, SIDT2, SLC12A2, SLC24A3, SLC25A14,
SLC39A4, SLC46A3, SMAD3, SMARCD3, SORD, SPA17, SPARC, SPON2, STAT1, SUPT16H, SYNE1, TACC3, TCF7L1, TCN1, TECR, TFF3, THYN1, TIPARP, TLR4, TM7SF2, TMT1A, TNMD, TOMM70, TOP2A, TPX2,
TRIM28, TRIM29, TRPM4, TSC2, TST, TTK, UBE2C, UBE2S, UCHL1, UCP2, VRK1, WASF1, WDR46, WFS1, WWP2, ZBTB18, ZMIZ2, ZNF185, ZNF217, ZNF580, ZYX

Down-regulated or lower (248):
FGF2, TPM4, NETO2, AKR1C3, RAPGEF5, AMPD3, FZD6, TGM2, SCAMP1, LPXN, S100A10, RAD23B, HSPE1, SNAP25, HPGDS, PDIA3, CD93, HLA-DQA1, GNLY, JOSD1, SAMSN1, S100P, CD69, INHBA, KIF5B,
DAZAP2, YWHAH, STX3, PITPNC1, ENO2, TANK, ANXA10, ENPP2, SERPINE2, BAALC, PEA15, DNAJB9, FOSL1, IFNG, TOX, GNAI1, ANXA1, SPP1, TFPI2, CAMK2N1, PDLIM4, LCP1, HOPX, HPCAL1, SLC17A3,
CD164, SLC39A14, ABCG2, RGS1, CD40, HSPA2, CSTB, MED21, STEAP1, CLDND1, RGCC, PLS3, TGFA, IFRD2, PRNP, GHITM, CNIH3, GLTP, STAM, MOXD1, LGALS2, RND3, HSPA13, PHLDA2, IER3,
RBMS1, IPO7, SPRED2, GLIPR1, LMO4, GZMA, GZMB, CCL4, PLPP3, MCL1, UPP1, RHOB, CLTC, MICAL2, ABCB1, INPP4B, ZFP36, TSPAN7, ERG, INSIG1, DRAM1, HSPA6, DSTN, PFKP, P2RX5,
GALNT14, HSPD1, LPAR6, YME1L1, IVNS1ABP, PHLDA1, ABCG1, SH2B3, CHI3L1, WIF1, SQSTM1, NPC1, CD46, MCTP1, LOX, CD177, ARL4C, CHI3L2, CD53, FAM3C, F2RL1, SERPINI1, STC1, HLA-DPA1, GEM,
CERS2, LTF, CCK, PSMA1, VGLL4, RPS4Y1, ADORA2B, MMP13, SLC7A11, SNX10, MT1E, FTL, SLC1A1, PCSK1, GUCY1A1, HBEGF, CD55, DPYD, EDEM1, IDS, LAMP3, DUSP4, SPRY2, FOXD1, ANGPT1,
CD52, RTN4, CYBRD1, DDIT4, SERPINA1, TXN, DDIT3, BMP2, GNA13, AHR, PMAIP1, ZFP36L1, TRAM1, DOK5, PAK1, IL13RA2, GNPDA1, NDFIP1, RHEB, THBD, KCNJ2, SPATS2L, RIOK3, SGCB, RGS17,
CDKN1A, CD58, KLF6, GSTO1, TAL1, HP, FABP7, POSTN, IGF2BP3, CHST2, UBE2E3, S100A2, LY96, GDF15, GUCY1B1, FTH1, NEK7, CD59, MMP3, GPR37, TM4SF1, CLIC1, MXI1, STAT3, TMEM38B,
NFIL3, ISCU, XPOT, MGLL, STX1A, VEGFA, HINT1, EIF5, PRKCQ, TRIB3, SDC2, TFPI, APOBEC3G, RAB9A, HPGD, RNF128, PDGFC, TDO2, STOM, SEL1L3, MCFD2, GOLT1B, COLEC12, DUSP5, IKZF1,
PTP4A1, RAB31, AK5, CCR1, PLEKHO1, HMOX1, GLUL, HERPUD1, OSMR, SLC39A8, LARP6, SLC22A4, GNPTAB, MMP1, MMP10, CLEC2B, CXCL8, GPR171, LAMB3, SLC35G2, ATF3, SELL, METTL9

Gene set: Orteronel
